Set: SIRT4
Species: Homo sapiens
Database: Harmonizome dataset LINCS L1000 CMAP CRISPR Knockout Consensus Signatures
Description: sirtuin 4. This gene encodes a member of the sirtuin family of proteins, homologs to the yeast Sir2 protein. Members of the sirtuin family are characterized by a sirtuin core domain and grouped into four classes. The functions of human sirtuins have not yet been determined; however, yeast sirtuin proteins are known to regulate epigenetic gene silencing and suppress recombination of rDNA. Studies suggest that the human sirtuins may function as intracellular regulatory proteins with mono-ADP-ribosyltransferase activity. The protein encoded by this gene is included in class IV of the sirtuin family. [provided by RefSeq, Jul 2008] (NCBI Entrez Gene Database, 23409)
Link: https://ncbi.nlm.nih.gov/gene/23409
Set type: gene perturbation
Association: gene-gene associations by differential expression of gene A following perturbation of gene B
Measurement: gene expression by L1000 assay

Increased expression (250):
POLG2, ZDHHC6, GLUL, HACD3, TM9SF3, BEX1, CXADR, S100A8, CSTA, EXOC5, CA2, EIF2S3, KRT5, DEFB1, TIMM9, SPRR3, MBD1, DSP, SOX9, GNA13, TACSTD2, PTK2, CREB1, S100A7, EIF4G1,
ASPH, PRNP, RSL1D1, CSRP3, UBR5, PEA15, SRSF1, SINHCAF, DNM1L, CASP2, TAGLN2, KCTD20, TGFBR2, PDIA3, KRT14, DCBLD2, AREG, PAK1, AKR1C3, GDI2, CLU, JAG1, NMD3, DHRS2, GTF2I,
DLST, RNF14, BTG3, ENC1, CSTB, SPRR1A, RSL24D1, USP7, MXI1, SPRR1B, RAB11FIP1, NPM1, ZNF430, S100A2, ZNF91, RAB32, ZNF665, MRPL42, ID1, KRT17, RPS5, ADAM28, ODC1, GLUD2, DKK1,
ELAVL1, EPS8, CAPRIN1, AKR1B10, CD200, GNS, KLF4, CCDC47, YIPF5, OPN3, SFRP1, RAD23B, GPC3, ATP5F1C, DSTN, KPNA4, IFT57, AK4, ESD, MAP3K2, CHPT1, FKBP5, TREM1, SERPINB5, SNX11,
EMP1, AZIN1, HP1BP3, HIRA, DCT, PITX3, AP1S2, F13A1, HAL, CST3, CCT4, SET, SIRT3, BCL11A, NDRG1, PI3, RNASET2, MYOF, SULT1C2, SELENOT, CD99, TMEM230, HEBP2, NREP, CNTN1,
NQO1, SPRR2B, CGGBP1, CBX6, MARCKS, ITPR1, RDX, CCNG1, GEMIN2, CX3CR1, DLG1, ZNF277, AK2, E2F2, CADM1, CTTN, S100A9, MS4A3, AP1S1, ARHGEF3, KRT6A, IARS2, SCAMP1, TUBGCP4, MAPK14,
DAZAP2, TESC, KRT13, GLO1, CPVL, PSMF1, YWHAZ, KIF5C, HSP90AA1, TSPAN31, EIF3H, ABI1, GOLGA7, ATP6V1C1, ABI2, ZNF652, KRT6B, C21orf91, ME2, SCARB2, NDP, FAM162A, RPL36AL, SSR1, GUCY2C,
GTF2H1, MARCHF5, ZNF395, BCL6, ATAD2, ASCL1, EPAS1, SLC38A1, CARMIL1, CSNK2A1, PRSS21, ITGBL1, CRK, MAL, KRT18, UTRN, IRAG2, GOLGA8A, CLDND1, CANX, GSTP1, TFF2, NCOA4, LGALS2, DNASE2,
RAB3GAP2, GCA, PITRM1, MARCHF7, UBE2H, ERO1A, APBB1IP, FOXG1, NUDT21, CCNB1IP1, CDC123, PLEKHF2, SDC2, OGA, NCBP2, CLEC2B, NBPF10, PIP5K1A, SLC9D1, AKT3, UGP2, SHOC2, CCDC6, QRSL1, YME1L1,
SH3GLB1, RAB5C, PARL, PMAIP1, GLRX3, SPTSSA, DUS4L, CCL14, ARPC3, CHMP2B, OSGEPL1, PNMA1, FOSL1, TCF7L2, RNASE2, FOXC1, ID2, EIF5, PREPL, SYNE3, CLCA2, HSPD1, FDX1, MRPL18, BCL10

Decreased expression (250):
NEFH, MX1, ISG15, TCIM, IFI27, IFITM1, SLC4A4, ARID4A, AQP3, LGR5, EPHB2, ABCA8, PRUNE2, CDH3, NFATC3, TFPI2, DNMT3A, SLC39A8, ATP1A2, EEF1A2, TSPAN13, PDLIM5, GLOD4, IFIT1, CASP10,
GAS1, BIN1, ENO3, SCGB1D2, HERC5, LCN2, ADH1B, IFI44, SRGN, SYNGR3, PDLIM3, PLA2G2A, MEOX2, RGL1, TAC1, MT1M, ZBTB20, LPAR1, OLFM4, DES, AGTR1, CRISP3, IRF7, AMACR, MFAP2,
IFI6, PROM1, MT1E, MGLL, KLHL41, HLA-DQA1, CHRDL1, FKBP11, STK10, MDK, LSM5, G0S2, RET, RELN, KCND3, MB, IFITM2, ABCB1, CFI, CDC20, SELENBP1, ALDH1A3, STAB1, REG3A, BCHE,
ARHGEF12, TSPAN12, CRYAB, ASS1, NRIP3, CKM, ICAM2, RNASE1, MT1H, C2CD2, CXCL14, CAND2, TYROBP, ACADVL, COL3A1, ACTA1, SORBS1, MT1G, IFI44L, IL1R1, SCGB2A1, RARRES2, TNNC1, GBP1, SLC22A3,
COLEC12, THBS1, DDX60, FABP1, MYRIP, MT1F, RPS4Y1, TNNC2, FSCN1, SPARCL1, LY6E, DNAJA3, KLF11, PLEKHA5, PARP12, CFB, ZIC1, IRF9, RTN2, ACKR3, CYP3A4, MYBPC2, FRZB, CYP39A1, LGALS3BP,
ADAMTS3, SCUBE2, SMPX, TGFBI, MT1HL1, PTPRD, DCN, SYBU, REEP1, RPS6KA2, MSX1, HMG20B, OAS1, DCHS1, RGS1, DMD, SIK1, ECM1, SPOCK2, CTH, EGFL6, AMPD1, RSAD2, HSPA2, CD93,
SLCO1B3, PDGFRA, MYOT, LEF1, HOPX, TNNT1, REG1B, APOD, FLNC, RARRES1, CXCL6, OAS3, GREM1, PLA2G4C, BST2, LDB3, SDC3, DDX11, CEMIP2, ATP8A1, FCGBP, DIPK1A, MAN1C1, NR4A2, SPON2,
CYBA, TBC1D4, ALOX5, MCAM, NES, HTATIP2, PMP2, TNFRSF25, PBLD, NXN, QDPR, MERTK, REG1A, REX1BD, TDO2, FADS1, SYNM, NNMT, PPM1H, STAT1, ADH6, AHNAK2, PCK1, CXCL5, MYL1,
KCNK3, SCGB2A2, EIF1AY, CACNA1D, PXDN, RASIP1, TPPP3, RRAD, SLC34A2, EPB41L3, DYNLL1, PLXNB2, TMSB15A, CLIC5, HSPA1A, MYL2, MCM5, NPY, NRCAM, ZNF423, ZBTB10, DPEP1, ABCA2, HCLS1, CHEK2,
MICAL1, KDM5D, PLCB3, RTN1, CYP1B1, PALMD, AQP9, SV2C, GLCE, PYGM, DMPK, MT1X, GMPR, TGM2, SAMSN1, DPP4, CDH6, AK1, AADAC, SRPX, PSD3, CHST15, SSPN, CSRP2, FZD10
